# GSE233679 14 V 9 NICOTINAMIDE HUMAN

Organism: Homo sapiens
Source: Enrichr library RummaGEO DrugPerturbations 2025
Set type: genes differentially expressed after treatment with a drug or compound
Resource: https://rummageo.com/

Up-regulated or higher (1643):
A4GALT, AAMDC, ABAT, ABCA8, ABCB6, ABCB8, ABHD14B, ABHD15, ABHD3, ABHD4, ABI3BP, ABTB2, ACSL1, ACTA2, ACTBL2, ACTG1, ACTN1, ACTR10, ACTR3, ACVR1B, ACY1, ADA, ADAM10, ADAM12, ADAM19,
ADAM9, ADAMTS1, ADAMTS15, ADAMTS6, ADAMTSL3, ADAR, ADARB1, ADCY7, ADCY8, ADGRE5, ADGRL3, ADGRL4, ADI1, ADM2, ADORA2B, ADRA1B, AFAP1, AFG2A, AGAP5, AGFG1, AGL, AGPAT2, AGPAT3, AGPS, AGTPBP1,
AHCTF1, AHCY, AIFM2, AIMP2, AJUBA, AK1, AK4, AKR1B1, AKR1C3, ALCAM, ALDH1A2, ALDH1A3, ALDH1L2, ALDH5A1, ALG3, ALG8, ALPK1, AMIGO2, AMZ1, ANAPC16, ANGPT1, ANGPTL4, ANK3, ANKFY1, ANKLE2,
ANKRD1, ANKRD42, ANKRD44, ANKRD50, ANKRD52, ANO4, ANP32B, ANTXR1, ANXA1, ANXA10, ANXA5, ANXA6, ANXA8L1, AOPEP, AP1G2, AP1S3, AP3S1, APBB2, APCDD1L, APLP1, APMAP, APOBEC3A_B, APOL2, ARAP2, ARAP3,
AREG, AREL1, ARF4, ARFGEF2, ARHGAP10, ARHGAP23, ARHGAP29, ARHGAP35, ARHGAP9, ARHGDIB, ARHGEF10, ARHGEF18, ARHGEF26, ARHGEF3, ARHGEF5, ARHGEF7, ARMC8, ARNT2, ARRDC4, ARSG, ARSK, ART4, ASAP1, ASAP2, ASB1,
ASCC3, ASNS, ASPHD1, ASPN, ASXL1, ATAD1, ATAD2, ATG10, ATP10D, ATP11B, ATP13A2, ATP13A3, ATP1A4, ATP2A2, ATP2A3, ATP2C1, ATP5F1C, ATP5F1E, ATP6V1D, ATP8B3, ATRAID, ATXN1, ATXN1L, B3GALT2, B3GNT2,
B4GALT1, BABAM2, BAIAP2L1, BAMBI, BANK1, BASP1, BATF, BCAS4, BCL2L13, BCOR, BDNF, BET1, BEX2, BGN, BHLHA15, BHLHE40, BICC1, BIN1, BLTP3A, BMP4, BMPR1A, BMS1, BNC1, BOK, BORCS7,
BPGM, BTBD10, BUB3, C19orf33, C1D, C1GALT1C1, C1orf122, C1orf198, C1QTNF1, C22orf42, C2CD2L, C3, C3AR1, C5orf46, C5orf63, C6orf120, CA1, CA12, CABLES1, CACNA1C, CACNA2D1, CACNG6, CACNG8, CADM3, CALCOCO2,
CALD1, CALM2, CALR, CALU, CAP1, CAPRIN2, CAPZA1, CARD11, CARD6, CARMIL1, CBX6, CCDC127, CCDC190, CCDC47, CCDC68, CCDC80, CCDC85A, CCL20, CCL5, CCN2, CCNA1, CCND3, CCNYL1, CCPG1, CCT8,
CCZ1B, CD200, CD274, CD2AP, CD58, CDC42EP2, CDC42EP3, CDC42SE1, CDH10, CDH11, CDH2, CDH6, CDH8, CDK14, CDK17, CDK6, CDKN2A, CEBPZ, CECR2, CELSR1, CEMIP, CEMIP2, CENPN, CERCAM, CERS6,
CFAP251, CFH, CFLAR, CHMP4B, CHPF2, CHST10, CHST3, CHST7, CHSY1, CIAPIN1, CISD1, CITED4, CKAP4, CLCC1, CLCN5, CLDN1, CLIC3, CLIC4, CLN5, CLSTN2, CLTCL1, CMKLR2, CMTM4, CNN1, CNN2,
CNTN1, CNTNAP1, CNTNAP3, CNTNAP3B, COBLL1, COL16A1, COL1A2, COL3A1, COL4A1, COL4A2, COL4A3, COL4A4, COL4A5, COL5A1, COL5A2, COL8A1, COL8A2, COLGALT1, COMT, COPB1, COPG2, COPS8, COPZ2, CORIN, CORO2A,
COX17, COX20, COXFA4, CPA4, CPEB4, CPNE7, CPNE8, CPPED1, CPT1A, CPT2, CREG1, CRELD1, CRIM1, CRLF1, CROCC, CRTAP, CRYZ, CSF1, CSGALNACT2, CSMD2, CSNK1A1, CSNK1G1, CSRNP1, CSRP1, CSTA,
CTPS1, CTSZ, CXADR, CXCL10, CXCL6, CXCL8, CXXC1, CYB5R2, CYBRD1, CYP26B1, CYP2S1, CYP4V2, CYRIA, DAAM1, DAPK1, DAW1, DCBLD1, DCLK1, DCN, DCTN5, DCUN1D4, DCUN1D5, DCX, DDAH1, DDHD1,
DDIT4, DDR1, DDX18, DDX56, DDX60, DDX60L, DEGS1, DESI2, DGKI, DHRS3, DHRS9, DIAPH1, DIAPH3, DICER1, DIO2, DIP2B, DIS3L, DIXDC1, DKK1, DLG1, DLX1, DMAC1, DMD, DNAH8, DNAJA2,
DNAJB4, DNAJB9, DNAJC15, DNAJC6, DNASE2, DNER, DNM1L, DNPH1, DOCK5, DOK1, DOK4, DOK7, DPEP2, DPP4, DPP9, DPYSL3, DPYSL4, DRP2, DSC3, DSE, DSG2, DTD2, DTNB, DTX3L, DUSP12,
DYM, DYNLT1, EBF2, EBF3, EBNA1BP2, ECHDC2, ECPAS, EDA2R, EDEM1, EDIL3, EDN1, EEF1A2, EFEMP1, EFNA5, EFNB1, EGF, EGFLAM, EHHADH, EIF2A, EIF2AK3, EIF2AK4, EIF2S2, EIF3J, EIF4A2, EIF5A2,
ELOA, EMB, EMC1, EMC2, EMC7, EML2, EML4, ENAH, ENC1, ENDOD1, ENTPD7, EPB41L1, EPB41L2, EPDR1, EPG5, EPGN, EPHA2, EPHA3, EPHB6, EPPK1, EPRS1, EPS8, EPS8L2, EPSTI1, ERAP2,
ERBB2, ERBB4, ERCC6, ERCC6L2, ERI1, ERLEC1, ERLIN1, ERLIN2, ERMP1, ERO1A, ERP44, ETF1, ETFA, EVI5, EXOC6B, EXT2, EZR, F2RL1, F2RL2, F3, FAH, FAM111A, FAM114A2, FAM120A, FAM120B,
FAM120C, FAM177A1, FAM3C, FAM91A1, FARP2, FASN, FAT1, FAT4, FBLIM1, FBLN2, FBLN5, FBN1, FBN2, FBXL13, FBXL18, FBXO32, FCF1, FDXR, FEM1C, FERMT2, FERRY3, FGD4, FGF13, FGGY, FGL2,
FHL2, FIBIN, FILIP1L, FKBP11, FKBP5, FLII, FLNB, FLVCR2, FMNL3, FMO4, FMR1, FN1, FNBP1, FNBP1L, FNDC3B, FOSL2, FOXA1, FOXC1, FOXC2, FOXG1, FOXN3, FOXO3, FOXS1, FPR3, FRMD6,
FRS2, FSTL1, FSTL3, FTH1, FUCA1, FUCA2, FURIN, FUT8, FZD5, FZD6, FZD8, G3BP2, GAB3, GABARAPL1, GABBR2, GABPB2, GABRE, GADD45A, GADD45B, GAL3ST3, GALC, GALNT10, GALNT2, GALNT5, GALNT9,
GAREM1, GAREM2, GARS1, GART, GAS6, GAS7, GATA3, GATA4, GATA6, GBA1, GBGT1, GBP1, GCFC2, GCNT1, GDF6, GFI1, GFM2, GFUS, GGACT, GGT5, GHITM, GJA1, GK5, GLIPR1, GLIPR2,
GLMN, GLRB, GLRX, GNB5, GNPTAB, GOLGA6B, GOLGA8B, GOLIM4, GOLM1, GOLT1A, GOPC, GP5, GPAT2, GPC4, GPHN, GPNMB, GPR107, GPR158, GPR65, GPR87, GPRC5A, GPRC5B, GPX7, GRAMD2B, GRIA3,
GRIK5, GRIN2D, GRSF1, GSPT1, GSTM1, GSTM4, GSTT2B, GSTZ1, GTF2H5, GUCY1A2, GUK1, GULP1, HACD2, HAND2, HAPLN1, HEG1, HEPH, HERC6, HERPUD1, HFE, HGH1, HHAT, HHIP, HHIPL1, HIC1,
HIF1AN, HIF3A, HIGD1A, HIPK1, HIPK3, HIVEP1, HLA-F, HMGN4, HOMER2, HOOK2, HOXD3, HOXD4, HOXD9, HPS5, HRCT1, HS6ST1, HSP90B1, HSPB8, HSPD1, IARS1, ICAM1, IDH3A, IFFO2, IFI30, IFI44,
IFIT1, IFIT5, IFITM2, IFITM3, IFNAR2, IFNGR2, IGF1R, IGF2, IGF2R, IGFBP3, IGFBP7, IGSF3, IKBIP, IKBKE, IKZF2, IL10RB, IL1A, IL1B, IL1R1, IL1RAP, IL4R, IMPA1, INSYN1, INVS, IQGAP1,
IRAK3, IREB2, IRGQ, IRS2, ISG15, ISOC1, ITFG1, ITGA11, ITGA4, ITGAM, ITGAV, ITGB3, ITGB5, ITGB8, ITIH3, ITM2A, ITM2B, ITPK1, ITPR1, ITPR2, ITPRIP, ITSN1, JADE1, JADE2, JAG1,
JDP2, JKAMP, JPT1, KBTBD11, KBTBD8, KCNAB2, KCNG2, KCNK6, KCNQ3, KCNQ5, KCNT2, KCTD16, KCTD20, KIAA0319L, KIF13B, KIF21A, KIF26B, KIRREL1, KLF4, KLF5, KLF7, KLHL26, KLHL4, KLRB1, KPNA6,
KRABD1, KRT17, KRT18, KRT7, KRT8, KRT81, KSR1, KTN1, L2HGDH, LACTB, LAMA2, LAMA4, LAMC2, LAMP2, LANCL1, LANCL2, LARGE1, LARP4, LASP1, LATS1, LATS2, LDHA, LETM2, LFNG, LGI4,
LGMN, LGR4, LIMA1, LIN28A, LIPH, LITAF, LLPH, LMBR1, LMBRD2, LMCD1, LMO7, LMTK2, LNPEP, LOC102724428, LOX, LOXL3, LPIN3, LPXN, LRP10, LRP12, LRP5, LRP6, LRRC15, LRRC2, LRRC38,
LRRFIP1, LTBP3, LTBR, LUZP1, LY9, LYPD1, M6PR, MAML2, MAN2A1, MAOA, MAP1LC3B, MAP2K1, MAP4K3, MAP6, MAPRE1, MAPRE3, MARCHF10, MARCHF4, MATN2, MBOAT2, MCC, MCF2L2, MCFD2, MCL1, MCMBP,
MDFI, MDM2, MEDAG, MEF2A, MEGF6, MELTF, MESD, MEST, MFAP2, MFAP3, MFAP3L, MFAP4, MFAP5, MFSD12, MFSD8, MGARP, MGAT5B, MGMT, MGST1, MIA3, MICAL2, MICB, MIGA1, MINDY2, MLLT11,
MMGT1, MMP14, MMP19, MMP2, MN1, MOCOS, MOGAT1, MOK, MORF4L2, MOSPD2, MPC2, MPPE1, MPZ, MPZL1, MRC2, MRPL18, MRPL52, MRTFA, MSRB3, MTCL1, MTERF4, MTHFD1L, MTHFD2, MTMR6, MTX2,
MX2, MXD1, MXD4, MYADM, MYB, MYCBP, MYH1, MYH10, MYH13, MYH2, MYH4, MYH8, MYL12A, MYL12B, MYL6, MYL9, MYO18B, MYOM2, MYPN, MYRF, NAAA, NAALADL2, NANOS1, NANS, NAP1L3,
NARS1, NAV1, NAV2, NBPF10, NBPF3, NCAM2, NCEH1, NCKAP1, NCOA4, NCOR2, NCSTN, NDUFA2, NDUFB3, NDUFC2, NEBL, NEDD9, NEGR1, NEK6, NEK7, NEK9, NEMP2, NF2, NFATC3, NFE2L2, NFIA,
NFIB, NGF, NGLY1, NHSL1, NID1, NIFK, NIPA1, NIPAL1, NIPAL2, NIT2, NLGN4X, NNMT, NOLC1, NOM1, NOMO2, NOP58, NOTCH2, NOTCH2NLB, NPC2, NPIPA8, NPPB, NPRL2, NPTX2, NPTXR, NQO2,
NR2F1, NR3C1, NRCAM, NRXN3, NSG1, NT5C1B-RDH14, NT5DC1, NUAK1, NUDCD1, NUDT16, NUDT18, NUFIP2, NXF3, NYNRIN, OAT, OBSL1, OCIAD2, OCRL, OGFOD1, OGFRL1, OPHN1, OPTN, OR2F1, OR2W3, OR3A3,
ORC3, ORMDL2, OSBP, OSBPL3, OSGIN2, OSMR, OSTC, OSTM1, OTOA, OVCH1, OVCH2, OXTR, P2RX5, P3H1, P3H4, P4HA1, P4HA3, P4HB, PACS1, PACSIN2, PADI2, PALLD, PALS1, PANX2, PAPPA,
PAPPA2, PAPSS2, PARP12, PARP9, PAWR, PCDH10, PCDH9, PCDHB11, PCED1B, PCGF5, PCK2, PCNX4, PDCD1LG2, PDE10A, PDE12, PDE1C, PDE4DIP, PDGFC, PDGFRA, PDHX, PDIA3, PDLIM3, PDLIM5, PDLIM7, PDPN,
PDXK, PEG10, PER1, PEX2, PEX3, PFKP, PGK1, PGM1, PGM2, PGM2L1, PGM3, PGRMC2, PHF10, PHLDB2, PHTF2, PHYKPL, PI15, PI4K2A, PICALM, PIEZO2, PIGN, PIGZ, PIK3C2A, PIK3R1, PIP4K2C,
PIP5K1A, PITX2, PKDCC, PKN1, PKP2, PLA2G15, PLA2G4A, PLAAT3, PLAAT4, PLAGL1, PLAT, PLCXD2, PLEC, PLEK2, PLEKHA2, PLEKHA3, PLEKHG3, PLIN4, PLK2, PLK3, PLOD2, PLP1, PLP2, PLPP4, PLPP6,
PLRG1, PLS3, PLSCR3, PLSCR4, PLXDC2, PLXNA1, PLXNA2, PLXNB2, PLXND1, PM20D1, PMEPA1, PML, PMP22, PNKD, PNLDC1, PNMA2, PNPT1, POFUT1, POGLUT1, POLH, POLR1F, POLR1G, POLR3A, POLR3G, POMP,
PON2, POSTN, POTEF, PPDPF, PPHLN1, PPIC, PPP1R13L, PPP1R14A, PPP1R3C, PPP3CA, PRAG1, PRDX4, PRDX5, PRG2, PRICKLE1, PRKCD, PRKG2, PRMT3, PRNP, PROSER2, PRR15, PRR5L, PRRG1, PRSS23, PRUNE2,
PSAT1, PSD3, PSD4, PSMB1, PSMB2, PSMD6, PSMG1, PSTPIP2, PTGES2, PTGFRN, PTGIS, PTGS1, PTGS2, PTK2B, PTPDC1, PTPMT1, PTPN1, PTPN14, PTPRB, PTPRJ, PTPRU, PTTG1IP, PTX3, PURA, PVR,
PWWP3B, PXMP2, PYGL, PYROXD1, PYROXD2, QNG1, RAB11FIP1, RAB18, RAB21, RAB30, RAB3GAP1, RAB3GAP2, RAB3IP, RAB5IF, RABGGTB, RAC2, RAD23B, RAD50, RAD51C, RAPH1, RARA, RARRES1, RASAL2, RASSF1, RASSF7,
RASSF8, RBM15, RBM3, RBMS1, RBMS3, RCAN2, RECK, RECQL5, RESF1, REXO2, REXO4, RFLNA, RFTN1, RGL3, RGS2, RGS4, RHBDF2, RHOA, RHOBTB3, RHPN2, RIC1, RIMS1, RIOK3, RIPOR2, RMND5A,
RNASEH2A, RNASEL, RNASET2, RND3, RNF121, RNF150, RNF207, RNF41, RNF6, RORA, RPL22, RPL22L1, RPL27A, RPL9, RPN1, RPN2, RPS10, RPS12, RPS13, RPS26, RPS27A, RPS27L, RPS29, RPS6KA2, RRAS,
RRAS2, RRBP1, RRN3, RRP1B, RSL1D1, RSPRY1, RTCA, RTL10, RTRAF, RUNX1, RUSC2, RWDD2A, S100A11, S1PR3, SACK1G, SACK1H, SALL3, SAMD9, SAMD9L, SBDS, SCAMP5, SCAND3, SCARB2, SCARF2, SCG2,
SCGB1D1, SCMH1, SCN3A, SCO2, SEC11C, SEC14L1, SEC14L2, SEC22B, SEC31A, SEC61A1, SEC61G, SEL1L, SEL1L3, SELENOS, SELENOT, SEMA3C, SEMA3D, SEMA4F, SEPTIN2, SEPTIN6, SERINC5, SERPINA1, SERPINA3, SERPINE2, SERPINF1,
SERPING1, SETD7, SFRP4, SGCE, SGK1, SGMS2, SGTB, SH2D4A, SH3BGRL, SH3D19, SH3RF2, SHC3, SHOX2, SHTN1, SIL1, SIM2, SIPA1L1, SIRAL2, SIRPA, SIX2, SKIC3, SKIL, SKP1, SLAMF6, SLC10A1,
SLC12A2, SLC15A4, SLC16A3, SLC16A4, SLC16A9, SLC17A5, SLC19A2, SLC1A5, SLC20A2, SLC22A23, SLC22A3, SLC22A31, SLC22A5, SLC24A3, SLC25A21, SLC25A37, SLC25A39, SLC25A4, SLC26A2, SLC2A1, SLC30A4, SLC35F3, SLC35G2, SLC37A1, SLC38A1,
SLC38A10, SLC38A3, SLC39A11, SLC39A14, SLC3A2, SLC44A1, SLC46A3, SLC60A2, SLC6A13, SLC6A4, SLC71A2, SLC7A1, SLC7A11, SLC7A2, SLC7A5, SLC7A6, SLFN12, SLFNL1, SLIT2, SLIT3, SLTM, SLX4IP, SLX9, SMAD2, SMAD7,
SMIM29, SMOC2, SMURF1, SNAI1, SNAP23, SNAPC1, SNCG, SNF8, SNX24, SNX5, SNX6, SNX7, SORT1, SOWAHC, SOX17, SP100, SP140L, SPACA6, SPAG1, SPAG9, SPANXN3, SPARC, SPART, SPATS2, SPCS1,
SPDL1, SPECC1, SPHK1, SPINT2, SPOCK1, SPON1, SPRY1, SPTAN1, SPTBN1, SPTY2D1, SQOR, SRFBP1, SRGN, SRP54, SRP72, SRPX2, SRSF6, SS18, SSB, SSC5D, SSR3, ST18, ST3GAL5, ST6GAL2, STAMBP,
STAT1, STAT2, STAT3, STC2, STK24, STK36, STK38, STK38L, STK4, STOML1, STT3A, STT3B, STX11, STX17, STXBP2, STXBP6, SUGCT, SULF1, SULT1A1, SULT1B1, SULT1E1, SUMF1, SUN2, SUSD1, SUSD3,
SUSD6, SVEP1, SYNE2, SYNPO, SYNPO2, SYT14, SYT15B, TAB2, TAC4, TAF13, TAGLN, TAGLN2, TANC2, TAX1BP1, TAX1BP3, TBC1D12, TBC1D2B, TBC1D32, TBK1, TBX15, TBX18, TBX20, TCAF1, TCEAL4, TCF7L2,
TCTN3, TDRD7, TEAD1, TEK, TENM2, TES, TEX2, TFAP2A, TFEB, TFPI2, TFRC, TGFB1, TGFB2, TGFBI, TGFBR2, TGM2, TGOLN2, THBS1, THBS2, THNSL2, THSD4, TIAM1, TIPARP, TIPE3, TJP3,
TK2, TLR3, TLR4, TM2D2, TM6SF1, TM7SF3, TM9SF3, TMBIM1, TMCO1, TMED10, TMED2, TMED7, TMEM106A, TMEM126A, TMEM156, TMEM164, TMEM165, TMEM171, TMEM178A, TMEM178B, TMEM237, TMEM50A, TMEM59, TMEM87A, TMEM87B,
TMPRSS4, TMT1A, TMTC1, TNF, TNFAIP6, TNFRSF10B, TNFRSF11B, TNFRSF12A, TNFRSF1A, TNFRSF21, TNFSF12-TNFSF13, TNFSF4, TNIK, TNS1, TOM1L1, TOM1L2, TOR1AIP2, TOR1B, TOR4A, TP53, TPBG, TPM1, TPM2, TPT1, TRAM2,
TRANK1, TRAPPC10, TRIM14, TRIM21, TRIM22, TRIM38, TRIM56, TRIM58, TRIM61, TRIM62, TRIM7, TRIM8, TRIO, TRIP4, TRPC4, TRPM4, TSC22D3, TSGA10, TSKU, TSPAN13, TSPAN14, TSPAN3, TSPAN31, TSPAN8, TSPYL1,
TSPYL4, TTC12, TTC19, TTC38, TTC7A, TTLL12, TTYH2, TUBA1C, TUFT1, TULP4, TXNDC15, TXNIP, TXNRD1, TYMS, TYRO3, UAP1, UBASH3B, UBE2H, UBE2U, UBE3C, UBL4A, UBXN10, UBXN2B, UCHL5, UCK2,
UGCG, UGT2A1, ULK2, ULK4, UNC13B, UNC13D, UNC5B, UQCRFS1, URB1, URI1, USB1, USP18, USPL1, UXS1, VAMP2, VANGL1, VANGL2, VCAN, VDAC1, VDR, VEPH1, VEZT, VIPR1, VSIG10L, VSIR,
VSTM2L, VWA8, WBP1L, WDR1, WDR20, WDR41, WNK4, WNT2B, WT1, WWC2, XAF1, XBP1, XPOT, XXYLT1, YES1, YIF1B, YIPF5, YME1L1, YWHAB, YWHAZ, ZAP70, ZBTB16, ZBTB38, ZBTB47, ZC3H12A,
ZC3H7A, ZC3H8, ZDHHC17, ZDHHC5, ZDHHC9, ZFHX4, ZFP36L1, ZFPM2, ZFYVE26, ZIM3, ZNF106, ZNF121, ZNF175, ZNF185, ZNF266, ZNF268, ZNF274, ZNF30, ZNF302, ZNF334, ZNF429, ZNF439, ZNF442, ZNF497, ZNF518A,
ZNF518B, ZNF544, ZNF548, ZNF585B, ZNF593, ZNF597, ZNF641, ZNF699, ZNF703, ZNF75A, ZNF772, ZNF778, ZNF839, ZNF844, ZNFX1, ZNG1A, ZXDB, ZYX

Down-regulated or lower (628):
A2M ABCA3 ABCC9 ABI3 ABLIM3 ACD ACE ACKR3 ACVRL1 ADAMTS18 ADAMTS2 ADAMTS4 ADAMTS9 ADAMTSL1 ADCY4 ADGRF5 ADGRG1 AFAP1L1 AFF3 AGPAT4 AK5 ALDH1A1 ALDH7A1 ALPK3 ANGPT2
ANGPTL2 ANKRD13A ANKRD33 ANKRD33B AP3M2 APBA2 APP APPL2 ARFGEF3 ARHGAP17 ARHGAP31 ARHGAP4 ARHGEF15 ARHGEF17 ARHGEF40 ARHGEF6 ARRB1 ASRGL1 ATP2B1 ATP2B4 BAALC BACE2 BAHCC1 BCAM BCL6B
BEND4 BID BMF BMX C12orf75 C14orf132 C1orf115 C1QTNF5 C1QTNF6 CA4 CA8 CACHD1 CALCRL CARD8 CASP10 CAV1 CAVIN2 CAVIN3 CCDC102B CCDC3 CCDC71L CCL14 CCM2L CCND2 CCP110
CD34 CD40 CD44 CD82 CD9 CD93 CDCA5 CDCP1 CDH13 CDH5 CEACAM21 CERK CETN2 CHST1 CHST15 CHST2 CKB CLDN11 CLDN5 CLEC14A CLEC1A CLEC1B CLIP2 CLU CMIP
CNKSR3 CNNM1 CNOT12 CNTROB COL12A1 COL15A1 COL18A1 COL27A1 COL5A3 COL6A1 COL6A2 COL6A3 COL7A1 CORIN CORO2B CPNE1 CRACD CRTAC1 CRTC3 CSPG4 CST1 CTHRC1 CTNNAL1 CTNNBIP1 CTSB
CTTNBP2 CXXC5 CYP27A1 CYTL1 DAB2IP DBNDD2 DCHS1 DDR2 DENND3 DEPP1 DHCR24 DIAPH2 DIP2C DIPK1B DIPK2B DIRAS3 DKK3 DLL4 DNPEP DOCK6 DOCK9 DOT1L DRD1 DTX4 DUSP5
DUSP6 DYSF EBPL ECM1 EDNRA EFHD2 EFNA1 EFS EGFR EHD3 EIF2B2 ELAPOR2 ELFN2 EML1 EMP1 EMP2 EPHA4 EPHB4 ERG ESAM ESM1 ETV1 EXOC6 EYA4 FABP5
FADS2 FAM107A FAM107B FAM124B FAM13A FAM168B FAM20C FASN FDFT1 FDPS FGD5 FGF5 FGFR1 FKBP1A FLG FLT1 FLT4 FMN1 FMN2 FMNL3 FMOD FOXD1 FOXF1 FOXL1 FOXP1
FRMD4B FRY FRZB FST FZD1 FZD7 GALNT18 GALNT6 GBP2 GBX2 GIMAP2 GIMAP4 GIMAP6 GIMAP7 GIMAP8 GJD3 GLUL GMFG GNA14 GNG2 GPC1 GPIHBP1 GPM6B GPSM1 GRK5
GSDMD GSN H1-10 H6PD HAS2 HDAC1 HDAC5 HECW2 HEY1 HID1 HIP1 HMGA1 HMGCR HMGCS1 HMOX1 HOXA2 HOXA5 HOXA6 HOXB3 HOXB4 HOXB5 HOXB6 HPCAL1 HS3ST3A1 HSPA12A
HSPG2 HTRA1 HTRA3 ICAM2 IFT57 IGF2BP3 IGFBP2 IL32 IL7R INHBA INPP5D INSIG1 ITGA10 ITGA6 ITPR3 ITPRID2 JAK1 JAKMIP2 JCAD KALRN KANK2 KAZN KCNF1 KCNH8 KCNJ2
KCNMA1 KDR KIF15 KIF21B KITLG KLHDC8B KLHL6 KRT3 LAMA4 LAMB3 LAPTM5 LCP2 LDB2 LGALS3 LIPG LMBR1 LMNB1 LMO2 LOXL1 LPAR1 LPAR6 LPIN1 LPIN2 LRFN5 LRRC17
LRRC32 LTBP1 LTBP4 LY6K LYL1 LYST LYVE1 LZTS1 LZTS2 MALL MAP3K5 MAP4K4 MAPK8IP1 MARCKSL1 MAST4 MCAM MCRS1 MEIS1 MEIS2 MERTK METAP1 MEX3A MFGE8 MFNG MGLL
MMRN1 MMRN2 MSANTD3 MTSS2 MTUS1 MUSK MXRA8 MYL6B MYLK MYO10 MYO18A MYO1D MZT2A N4BP3 NAB2 NACAD NANOS3 NAPRT NDN NEO1 NES NETO2 NEURL1B NEURL4 NFIL3
NHSL2 NKX6-1 NMT2 NNAT NOTCH3 NOTCH4 NOVA2 NPFFR2 NPRL3 NR1D2 NR4A1 NRG1 NRK NRROS NSDHL NTNG2 NTSR1 NUAK2 NXN OAF OLFM2 OLFML3 ORAI2 OSR1 PAFAH1B3
PAMR1 PAX9 PCDH1 PCDH12 PCDH7 PCDHGA10 PCDHGC3 PCOLCE PDE2A PDE4B PDGFB PDGFRB PDPK1 PDPR PDZD2 PDZRN3 PECAM1 PGAP4 PGF PHC1 PHC2 PIK3C2B PIM3 PITPNC1 PKIG
PLAU PLAUR PLCB1 PLCB2 PLCG2 PLD2 PLEKHG1 PLEKHG4 PLPP3 PLPPR1 PLPPR4 POPDC3 POU3F3 PPARG PPM1F PPP1R16B PPP2R3A PPY PRCP PRDM1 PREX1 PREX2 PRKAR2B PRKG1 PRR29
PRSS12 PRXL2A PTCHD4 PTGER2 PTOV1 PTPN13 PTPRE PXDN PXMP2 PYGB QPRT RAB13 RAB15 RAB37 RAB3B RAI14 RALGAPA2 RALGDS RAPGEF1 RAPGEF3 RASA3 RASGRF2 RASGRP3 RASIP1 RASL12
RASSF2 RBFOX2 RBM24 RBPMS RCAN1 RELL1 RELN RFLNB RFX8 RGMB RGS20 RGS3 RGS5 RHOJ RNASE1 RNF114 RNF115 RNF144B RNF182 ROBO4 RSAD1 RUNX3 S100A6 SAMD5 SASH1
SCARA3 SCARF1 SCHIP1 SCN8A SCRN1 SCUBE3 SDC1 SDC2 SELENOW SEMA3A SEMA3F SEMA3G SEMA5A SEMA6B SEPTIN5 SERPINB6 SFRP1 SGCZ SH2B3 SH2D3C SH3BP2 SH3BP5 SHANK3 SHE SHISA3
SHROOM3 SHROOM4 SIX1 SKAP2 SLC12A6 SLC22A17 SLC29A2 SLC4A8 SLC7A14 SLITRK2 SLITRK4 SLITRK5 SMAD1 SMARCE1 SMIM3 SMOC1 SMURF2 SNAP25 SNN SNRK SOAT2 SOCS2 SOCS3 SORD SOX11
SOX18 SOX7 SPATC1L SPNS1 SPOCD1 SPON2 SPRY2 SQLE SREBF2 SSBP3 STAB1 STC1 STEAP1 STEAP1B STEAP2 STMN1 STMN3 SULF2 SULT1C4 SUN1 SV2A SVIL SYNE3 SYNJ2 SYT1
SYT12 TACC2 TBC1D8 TBCD TBX2 TBX5 TBXAS1 TCEAL9 TEAD2 TENT5C TFEC THRA THSD7A TIE1 TIMP3 TIPE1 TJP2 TLE2 TLL1 TM4SF1 TM4SF18 TMC6 TMCC3 TMEFF2 TMEM132B
TMEM158 TMEM273 TMEM35A TNFRSF10C TNFRSF19 TNNC1 TOX2 TP53I11 TP53INP2 TPGS1 TRAF1 TRAF7 TRHDE TRIM3 TRIOBP TRNP1 TRPA1 TRPC6 TSC22D1 TSPAN15 TSPAN18 TTLL11 TTYH3 TUB TWF2
UACA UAP1L1 UBE2E1 UBE2E3 ULK1 UNC5D UST VASH1 VAT1L VPS37B VWF WBP2 WDR91 WLS WSCD1 XYLT1 YPEL2 YWHAQ ZBED1 ZEB2 ZMIZ1 ZNF217 ZNF469 ZNF521 ZNF608
ZNF618 ZNG1F ZNRF1

Study: GSE233679
